Organism: Homo sapiens
Source: Enrichr library Table Mining of CRISPR Studies
Set type: hits from tables of published CRISPR screens

Genes (9):
NTN1 MEIS2 KCNJ15 ASB2 SRPX NRG1 ETNK2 PDE4A NUDT10

Set: Tet progression prostate significant changes, PMC6438015 (Table1)
Study: PMC6438015
